Organism: Homo sapiens
Source: CM4AI KOLF21J CRISPRi Gene Perturbation Atlas, Harmonizome

Up-regulated genes (286):
ABHD17B ABI3BP ACSM1 ADAM12 ALDH3B2 ALDH8A1 AMY1A AOC1 AP3S2 APOD APPL1 AQP7 ARHGAP20 ARID5B ASB11 ATAD2 ATP13A4 ATP5IF1 ATP5MGL AWAT2 BACE1 BEX4 BIRC7 BMP3 BOLL
BPNT2 BTNL2 C15orf40 C1QL3 C2CD4A C6orf118 C8orf76 CACNG1 CACNG3 CALML5 CALML6 CALR3 CASP5 CBX7 CCDC197 CCDC54 CCDC83 CCN6 CD22 CD226 CD274 CD8B2 CDK15 CDK20 CDK9
CEMP1 CFAP184 CFAP206 CFAP299 CHADL CHRND CILP CIMIP5 CLEC3A CLEC9A CLPSL2 CNTN6 COMMD6 COPE COX4I2 COX6A2 COX7B2 CPA3 CPLANE2 CRH CST7 CYP2C19 CYP4A11 DDN DDX50
DIO3 DNAAF6 DNAH12 DRC7 EGR3 ENDOU ENPP6 ERN2 EXOSC5 EZHIP FAM180B FAM81B FGF16 FKBP1C FOLR1 FOLR3 FSAF1 FYB1 GCSH GDF10 GJB4 GOLGA8R GP2 GPR20 GSTA1
H3C3 HAUS6 HCRTR2 HK3 HLA-DPA1 HPX IGFBP1 IHO1 IL17B IL19 IL37 ING3 INSC IRX1 ISL1 ISM2 ITGA8 ITGAM ITLN2 KCNE1 KCNE2 KCNH8 KCNN4 KCNS2 KLHL9
KLK9 KRT39 LIPK LMOD2 LRRC43 LRRC73 LRRCC1 LURAP1L LY6G6C MAB21L3 MAEL MAGEA12 MIP MLN MLPH MMP20 MNX1 MRC1 MROH5 MROH6 MS4A12 MT1X MTARC1 MYBPC3 MYO7B
NAA25 NAE1 NIPSNAP3A NMI NMUR1 NOP58 NOX1 NTRK1 NTRK2 ODF1 OLFML1 OPRK1 OR1B1 OR2F1 OR52N4 OR56A4 OR9H1 OSM OTOR OTP P2RY13 PARVG PCDHGA12 PCM1 PCYT1A
PDIA2 PDIA3 PECAM1 PERM1 PGBDF PHF6 PIGG PIK3CA PITX2 PLGLB1 PLOD2 PLPP4 PMIS2 POLR3H POPDC2 POTEI POU2AF1 PPDPF PPP1R14D PPP1R15A PRAMEF1 PRDM7 PRDM9 PRM1 PRND
PRR29 PSCA PSORS1C1 PTGDR PTH PVRIG QNG1 RAB33A RAB8A RAC2 RASAL3 RDM1 REG1A RGS4 RHCG RHEX RHOD RIIAD1 RIMKLB RMND5B RNASEH2B ROPN1 RPA2 RTP4 SAA1
SCN4A SDR16C5 SERPINB3 SH2D1B SH3PXD2A SHBG SLC16A11 SLC22A16 SLC2A2 SLC4A11 SLC6A13 SLC7A9 SLFN11 SLFN12L SLITRK2 SMIM31 SMPX SP9 SPDYE11 SPINK9 SRPK3 STAB1 SYNPO2 TAFA1 TAS2R43
TAS2R5 TCHP TCP1 TDRD5 THAP10 TIE1 TIMM44 TM4SF20 TMC2 TMED2 TMEM121 TMEM191B TMEM215 TMEM225B TOB1 TRIM7 TRPM5 TTBK1 TXNRD3 UBE2T UCP3 UNC45B UQCRC2 USH2A VGF
WIF1 WNT10B YIPF7 ZBED6 ZBP1 ZFP91 ZIC4 ZMYND12 ZNF471 ZNF703 ZSCAN5B

Silenced gene: BEND5
